Tomivosertib_SW 900
Homo sapiens, Harmonizome dataset Tahoe Therapeutics Tahoe 100M Perturbation Atlas

Tomivosertib perturbation in SW 900 cell line (Tahoe Therapeutics)

Set type: drug perturbation
Association: gene-drug perturbation associations by differential expression of gene following drug perturbation
Measurement: gene expression by RNA-seq

Increased expression (100):
CXCL8, HSP90AA1, NRG1, ZSWIM6, LOC102724023, STC2, KCNMA1, RACK1, ZFP36L1, AKAP12, FTL, INTS6, PLIN2, IFI6, FOSB, IFI27, LIMCH1, SQSTM1, SEMA4A, ABL2, RASAL2, VIM, DSTN, RPL37A, RPS8,
FOS, MRPS6, PALLD, RABGEF1, TMSB10, DUSP6, BZW1, SLC35F3, RFX2, SOX9, ENO1, PITPNC1, APLP2, RPL31, HLA-A, FTH1, GRB10, RPS12, ATP2B1, NFATC2, LGALS3BP, HILPDA, HSP90AB1, ENO2, CLIP2,
AEBP2, PPP1R15A, SLC2A3, LRRC23, ACTG1, SOX4, TPI1, POTEF, PDLIM5, IFI44L, ARIH1, TTC19, MYOF, JUN, B2M, PLCB1, NTN4, SPDYA, RPS27, RPS6, SH3KBP1, BRD2, MYADM, AGPAT4, YWHAE,
ZFP36, HMGA2, GPATCH2L, ABLIM1, CALM1, IL6, UBAP2, MCFD2, RASEF, SLC5A3, EIF2S2, RPL9, NXN, HLA-E, HOMER1, POU2F2, RPS17, MAP1B, CITED2, EIF2AK2, IGFBP3, HSPH1, CCDC138, RGS2, RAB7A

Decreased expression (100):
- NAMPT (nicotinamide phosphoribosyltransferase)
- PTGS2 (prostaglandin-endoperoxide synthase 2)
- HIF1A (hypoxia inducible factor 1 subunit alpha)
- GAPDH (glyceraldehyde-3-phosphate dehydrogenase)
- ITGA2 (integrin subunit alpha 2)
- NPM1 (nucleophosmin 1)
- CANX (calnexin)
- RBPJ (recombination signal binding protein for immunoglobulin kappa J region)
- RBM39 (RNA binding motif protein 39)
- FNDC3B (fibronectin type III domain containing 3B)
- CENPF (centromere protein F)
- RICTOR (RPTOR independent companion of MTOR complex 2)
- NDRG1 (N-myc downstream regulated 1)
- ERO1A (endoplasmic reticulum oxidoreductase 1 alpha)
- AHR (aryl hydrocarbon receptor)
- FN1 (fibronectin 1)
- OSMR (oncostatin M receptor)
- SPTBN1 (spectrin beta, non-erythrocytic 1)
- GPCPD1 (glycerophosphocholine phosphodiesterase 1)
- OGA (O-GlcNAcase)
- SMOX (spermine oxidase)
- PRRC2C (proline rich coiled-coil 2C)
- CLTC (clathrin heavy chain)
- MAP4K4 (mitogen-activated protein kinase kinase kinase kinase 4)
- NEK7 (NIMA related kinase 7)
- UBR5 (ubiquitin protein ligase E3 component n-recognin 5)
- MYH9 (myosin heavy chain 9)
- TXNIP (thioredoxin interacting protein)
- MCTP2 (multiple C2 and transmembrane domain containing 2)
- PABPC1 (poly(A) binding protein cytoplasmic 1)
- EPS8 (EGFR pathway substrate 8, signaling adaptor)
- ELL2 (elongation factor for RNA polymerase II 2)
- ETNK1 (ethanolamine kinase 1)
- SMAD3 (SMAD family member 3)
- SPAG9 (sperm associated antigen 9)
- CD109 (CD109 molecule)
- SUCO (SUN domain containing ossification factor)
- MKI67 (marker of proliferation Ki-67)
- HNRNPH1 (heterogeneous nuclear ribonucleoprotein H1)
- KMT2E (lysine methyltransferase 2E (inactive))
- TPR (translocated promoter region, nuclear basket protein)
- PTK2 (protein tyrosine kinase 2)
- FNBP1 (formin binding protein 1)
- ETV6 (ETS variant transcription factor 6)
- HSP90B1 (heat shock protein 90 beta family member 1)
- WAC (WW domain containing adaptor with coiled-coil)
- ITGA1 (integrin subunit alpha 1)
- ANLN (anillin, actin binding protein)
- ZNF292 (zinc finger protein 292)
- KDM3A (lysine demethylase 3A)
- TENT2 (terminal nucleotidyltransferase 2)
- SEC23A (SEC23 homolog A, COPII component)
- ASPM (assembly factor for spindle microtubules)
- MARCHF6 (membrane associated ring-CH-type finger 6)
- PUM2 (pumilio RNA binding family member 2)
- RNF145 (ring finger protein 145)
- TMEM165 (transmembrane protein 165)
- TFG (trafficking from ER to golgi regulator)
- MIS18BP1 (MIS18 binding protein 1)
- GOLT1B (golgi transport 1B)
- RUNX2 (RUNX family transcription factor 2)
- HUWE1 (HECT, UBA and WWE domain containing E3 ubiquitin protein ligase 1)
- APP (amyloid beta precursor protein)
- NRP1 (neuropilin 1)
- P4HA1 (prolyl 4-hydroxylase subunit alpha 1)
- PTBP3 (polypyrimidine tract binding protein 3)
- HELZ (helicase with zinc finger)
- IL6ST (interleukin 6 cytokine family signal transducer)
- XPO1 (exportin 1)
- TM9SF3 (transmembrane 9 superfamily member 3)
- SOD2 (superoxide dismutase 2)
- ACBD3 (acyl-CoA binding domain containing 3)
- CTNNB1 (catenin beta 1)
- NUP58 (nucleoporin 58)
- UGCG (UDP-glucose ceramide glucosyltransferase)
- ABCA1 (ATP binding cassette subfamily A member 1)
- NIPBL (NIPBL cohesin loading factor)
- ARHGEF12 (Rho guanine nucleotide exchange factor 12)
- PELO (pelota mRNA surveillance and ribosome rescue factor)
- WDR45B (WD repeat domain 45B)
- PLOD2 (procollagen-lysine,2-oxoglutarate 5-dioxygenase 2)
- COPA (coat protein complex I subunit alpha)
- CTNND1 (catenin delta 1)
- B4GALT5 (beta-1,4-galactosyltransferase 5)
- MNAT1 (MNAT1 component of CDK activating kinase)
- SOS1 (SOS Ras/Rac guanine nucleotide exchange factor 1)
- CALU (calumenin)
- LCORL (ligand dependent nuclear receptor corepressor like)
- CD44 (CD44 molecule (IN blood group))
- JMJD1C (jumonji domain containing 1C)
- NRIP1 (nuclear receptor interacting protein 1)
- CDC73 (cell division cycle 73)
- PTMA (prothymosin alpha)
- DHX15 (DEAH-box helicase 15)
- ZFAND3 (zinc finger AN1-type containing 3)
- TRIO (trio Rho guanine nucleotide exchange factor)
- SMYD3 (SET and MYND domain containing 3)
- DUSP5 (dual specificity phosphatase 5)
- COG5 (component of oligomeric golgi complex 5)
- CAB39 (calcium binding protein 39)
